ketanserin-1593
Homo sapiens, Harmonizome dataset CMAP Signatures of Differentially Expressed Genes for Small Molecules

Set type: small molecule perturbation
Association: gene-small molecule associations by differential expression of gene following small molecule perturbation
Measurement: gene expression by microarray

Increased expression (96):
- ACAN (aggrecan)
- ADAMTS2 (ADAM metallopeptidase with thrombospondin type 1 motif 2)
- ADM (adrenomedullin)
- AHR (aryl hydrocarbon receptor)
- ALPK1 (alpha kinase 1)
- ANKRD12 (ankyrin repeat domain 12)
- APOBEC3C (apolipoprotein B mRNA editing enzyme catalytic subunit 3C)
- ATOSB (atos homolog B)
- BPI (bactericidal permeability increasing protein)
- BPNT2 (3'(2'), 5'-bisphosphate nucleotidase 2)
- CA6 (carbonic anhydrase 6)
- CA9 (carbonic anhydrase 9)
- CACFD1 (calcium channel flower domain containing 1)
- CAPN10 (calpain 10)
- CASP9 (caspase 9)
- CCPG1 (cell cycle progression 1)
- CD2BP2 (CD2 cytoplasmic tail binding protein 2)
- CD86 (CD86 molecule)
- CMTR1 (cap methyltransferase 1)
- CNNM2 (cyclin and CBS domain divalent metal cation transport mediator 2)
- CPD (carboxypeptidase D)
- CXCR4 (C-X-C motif chemokine receptor 4)
- CYB561 (cytochrome b561)
- DAXX (death domain associated protein)
- EGR1 (early growth response 1)
- EGR3 (early growth response 3)
- ELF4 (E74 like ETS transcription factor 4)
- ELK1 (ETS transcription factor ELK1)
- FCGRT (Fc gamma receptor and transporter)
- FLNB (filamin B)
- FLNC (filamin C)
- FOLR1 (folate receptor alpha)
- FZR1 (fizzy and cell division cycle 20 related 1)
- GAP43 (growth associated protein 43)
- GATA2 (GATA binding protein 2)
- HUS1 (HUS1 checkpoint clamp component)
- IDH3G (isocitrate dehydrogenase (NAD(+)) 3 non-catalytic subunit gamma)
- JUN (Jun proto-oncogene, AP-1 transcription factor subunit)
- KLHDC4 (kelch domain containing 4)
- LAD1 (ladinin 1)
- LPAR1 (lysophosphatidic acid receptor 1)
- MAML3 (mastermind like transcriptional coactivator 3)
- MAPK10 (mitogen-activated protein kinase 10)
- MINDY1 (MINDY lysine 48 deubiquitinase 1)
- MOSPD2 (motile sperm domain containing 2)
- MPPE1 (metallophosphoesterase 1)
- MRC2 (mannose receptor C-type 2)
- MYO1C (myosin IC)
- NEBL (nebulette)
- NFKB2 (nuclear factor kappa B subunit 2)
- PAM (peptidylglycine alpha-amidating monooxygenase)
- PECAM1 (platelet and endothelial cell adhesion molecule 1)
- PHLDA1 (pleckstrin homology like domain family A member 1)
- PICALM (phosphatidylinositol binding clathrin assembly protein)
- PIDD1 (p53-induced death domain protein 1)
- PIK3C2B (phosphatidylinositol-4-phosphate 3-kinase catalytic subunit type 2 beta)
- PKD2L1 (polycystin 2 like 1, transient receptor potential cation channel)
- PLEKHO1 (pleckstrin homology domain containing O1)
- PPP1R16B (protein phosphatase 1 regulatory subunit 16B)
- PSG9 (pregnancy specific beta-1-glycoprotein 9)
- PTCRA (pre T cell antigen receptor alpha)
- RANBP10 (RAN binding protein 10)
- RFPL2 (ret finger protein like 2)
- RNASE1 (ribonuclease A family member 1, pancreatic)
- RNF144A (ring finger protein 144A)
- SAV1 (salvador family WW domain containing protein 1)
- SEPHS1 (selenophosphate synthetase 1)
- SH3GL1 (SH3 domain containing GRB2 like 1, endophilin A2)
- SIDT2 (SID1 transmembrane family member 2)
- SIGLEC7 (sialic acid binding Ig like lectin 7)
- SLC25A24 (solute carrier family 25 member 24)
- SLC6A8 (solute carrier family 6 member 8)
- SMAP1 (small ArfGAP 1)
- SMARCD1 (SWI/SNF related BAF chromatin remodeling complex subunit D1)
- SMC5 (structural maintenance of chromosomes 5)
- SMIM7 (small integral membrane protein 7)
- SNTA1 (syntrophin alpha 1)
- SPN (sialophorin)
- SSX2IP (SSX family member 2 interacting protein)
- STAM2 (signal transducing adaptor molecule 2)
- STAT4 (signal transducer and activator of transcription 4)
- SUGP1 (SURP and G-patch domain containing 1)
- SULT1B1 (sulfotransferase family 1B member 1)
- SYNJ2 (synaptojanin 2)
- TBC1D29P (TBC1 domain family member 29, pseudogene)
- THADA (THADA armadillo repeat containing)
- TPST1 (tyrosylprotein sulfotransferase 1)
- TULP3 (TUB like protein 3)
- UBE2I (ubiquitin conjugating enzyme E2 I)
- UBQLN4 (ubiquilin 4)
- UNC119B (unc-119 lipid binding chaperone B)
- UTRN (utrophin)
- ZNF408 (zinc finger protein 408)
- ZNF44 (zinc finger protein 44)
- ZNF839 (zinc finger protein 839)
- ZSCAN26 (zinc finger and SCAN domain containing 26)

Decreased expression (99):
- ACP2 (acid phosphatase 2, lysosomal)
- ACSL4 (acyl-CoA synthetase long chain family member 4)
- BCCIP (BRCA2 and CDKN1A interacting protein)
- BCL2L14 (BCL2 like 14)
- BLMH (bleomycin hydrolase)
- BYSL (bystin like)
- C6orf47 (chromosome 6 open reading frame 47)
- CACNA2D3 (calcium voltage-gated channel auxiliary subunit alpha2delta 3)
- CCNP (cyclin P)
- CD82 (CD82 molecule)
- CDT1 (chromatin licensing and DNA replication factor 1)
- CLDND1 (claudin domain containing 1)
- CLPB (ClpB family mitochondrial disaggregase)
- CLTCL1 (clathrin heavy chain like 1)
- COMMD8 (COMM domain containing 8)
- CORO2A (coronin 2A)
- CPNE1 (copine 1)
- CPOX (coproporphyrinogen oxidase)
- CSTF3 (cleavage stimulation factor subunit 3)
- CTDP1 (CTD phosphatase 1)
- DAAM1 (dishevelled associated activator of morphogenesis 1)
- DDB1 (damage specific DNA binding protein 1)
- DENND1A (DENN domain containing 1A)
- DENND4A (DENN domain containing 4A)
- DNAJC12 (DnaJ heat shock protein family (Hsp40) member C12)
- DNAJC24 (DnaJ heat shock protein family (Hsp40) member C24)
- DRAP1 (DR1 associated protein 1)
- DUSP12 (dual specificity phosphatase 12)
- ERCC2 (ERCC excision repair 2, TFIIH core complex helicase subunit)
- ERCC5 (ERCC excision repair 5, endonuclease)
- FAM174C (family with sequence similarity 174 member C)
- FHIP2B (FHF complex subunit HOOK interacting protein 2B)
- GAR1 (GAR1 ribonucleoprotein)
- GNG3 (G protein subunit gamma 3)
- GSTM3 (glutathione S-transferase mu 3)
- HACD2 (3-hydroxyacyl-CoA dehydratase 2)
- HMGB3P1 (high mobility group box 3 pseudogene 1)
- HSPA14 (heat shock protein family A (Hsp70) member 14)
- HSPBP1 (HSPA (Hsp70) binding protein 1)
- HYOU1 (hypoxia up-regulated 1)
- IFI30 (IFI30 lysosomal thiol reductase)
- ITGAV (integrin subunit alpha V)
- JMJD4 (jumonji domain containing 4)
- KCNK5 (potassium two pore domain channel subfamily K member 5)
- KIAA0753 (KIAA0753)
- KPNA4 (karyopherin subunit alpha 4)
- LAMP5 (lysosome associated membrane protein 5)
- LAMTOR2 (late endosomal/lysosomal adaptor, MAPK and MTOR activator 2)
- LOC642236
- MCAT (malonyl-CoA-acyl carrier protein transacylase)
- METTL18 (methyltransferase 18, RPL3 N3(tau)-histidine)
- MLST8 (MTOR associated protein MLST8)
- MTERF3 (mitochondrial transcription termination factor 3)
- NAGPA (N-acetylglucosamine-1-phosphodiester alpha-N-acetylglucosaminidase)
- NDST2 (N-deacetylase and N-sulfotransferase 2)
- NDUFB6 (NADH:ubiquinone oxidoreductase subunit B6)
- NFS1 (NFS1 cysteine desulfurase)
- NIPSNAP2 (nipsnap homolog 2)
- PSMD3 (proteasome 26S subunit, non-ATPase 3)
- PUS1 (pseudouridine synthase 1)
- QDPR (quinoid dihydropteridine reductase)
- RAB21 (RAB21, member RAS oncogene family)
- RAB5C (RAB5C, member RAS oncogene family)
- RAP1A (RAP1A, member of RAS oncogene family)
- REXO4 (RNA exonuclease 4)
- RFK (riboflavin kinase)
- RHOF (ras homolog family member F, filopodia associated)
- RLIG1 (RNA 5'-phosphate and 3'-OH ligase 1)
- RNF139 (ring finger protein 139)
- RNF146 (ring finger protein 146)
- RPS14P3 (ribosomal protein S14 pseudogene 3)
- RRP9 (ribosomal RNA processing 9, U3 small nucleolar RNA binding protein)
- SAC3D1 (SAC3 domain containing 1)
- SASH3 (SAM and SH3 domain containing 3)
- SDHAF3 (succinate dehydrogenase complex assembly factor 3)
- SEC61B (SEC61 translocon subunit beta)
- SLC35H1 (solute carrier family 35 member H1)
- SNRNP40 (small nuclear ribonucleoprotein U5 subunit 40)
- SPX (spexin hormone)
- SREBF1 (sterol regulatory element binding transcription factor 1)
- STEAP3 (STEAP3 metalloreductase)
- STIMATE (STIM activating enhancer)
- TAF2 (TATA-box binding protein associated factor 2)
- TM2D3 (TM2 domain containing 3)
- TM7SF3 (transmembrane 7 superfamily member 3)
- TMEM131L (transmembrane 131 like)
- TMEM208 (transmembrane protein 208)
- TNFRSF12A (TNF receptor superfamily member 12A)
- TPX2 (TPX2 microtubule nucleation factor)
- TUBA3D (tubulin alpha 3d)
- TXNDC15 (thioredoxin domain containing 15)
- UROS (uroporphyrinogen III synthase)
- USP5 (ubiquitin specific peptidase 5)
- WWC2 (WW and C2 domain containing 2)
- ZNF106 (zinc finger protein 106)
- ZNF273 (zinc finger protein 273)
- ZNF669 (zinc finger protein 669)
- ZNF84 (zinc finger protein 84)
- ZW10 (zw10 kinetochore protein)
